Set: LKB1 RBE knockdown GSE59855
Species: Homo sapiens
Database: Enrichr library RNA-Seq Disease Gene and Drug Signatures from GEO
Study: GSE59855
Set type: genes differentially expressed between conditions of a GEO RNA-seq study
Resource: http://www.ncbi.nlm.nih.gov/geo/

Up-regulated or higher (498):
CLASP1, CYP1B1, RPL36A, TTYH3, HIF1A, GOLGA4, CHPF, RPS7, HSPA1A, CCND1, RPSA, LAMP1, RRP12, PRELID1, MT-ND6, LRRC8A, HMGA2, FASN, TRIAP1, BTG1, VCAN, PHB2, NT5DC2, RPS17, NOMO1,
SMOX, CYP24A1, CMTM3, RNPS1, RPL31, HNRNPUL1, RPL19, GNAS, HIPK3, MIF, TGFBR1, IDS, CYFIP2, CD44, CHST15, ATP13A3, RPS14, TM7SF3, CTSA, RPL8, FN1, HMGCR, MT-ND5, RRM2B, ARSI,
HSPB1, ETF1, MED15, SS18, ZFP36L1, RPS15A, MICAL2, STK38L, CRTAP, NID1, RPS3, RPL18A, SERPINA1, PDIA3, RPS2, RPL32, TNFRSF10D, RPL34, MADD, PAWR, NT5C2, NAP1L1, UTP20, ASAP1, MTPN,
VEGFA, MT-CO1, CDH6, CLDN1, ELFN2, CDC50A, SESN1, HSP90B1, PIP4K2B, RPL35A, TFRC, GLG1, MVP, HNRNPD, TSC22D1, PKD1, PRMT5, UXS1, RPS24, ALDOA, MYL9, STAT3, SEMA4B, PPIB, SLC38A2,
TUBA1A, RPL39, SHC1, RPS5, RPS18, MAPRE1, ARRDC3, IL6ST, DAP3, LAMP2, PLXNB2, RACK1, HLA-B, CLIC4, UBA52, RPL18, SARAF, PPIF, P4HB, FTL, EEF2, SRP14, PPP1R14B, RNF128, ILK,
PPP1CC, HSPG2, TIMP2, PLEKHA1, HLA-A, TRIM8, NSA2, CHMP3, IRS2, SLC6A6, TAPBP, PDGFB, DDX5, CD276, URB1, RPL29, NOLC1, SEC63, RPS2P5, RPL3, LRPPRC, S100A6, MACF1, TIPARP, RPS27A,
TXNRD1, HNRNPA1, AKR1B1, RPL37A, MT-ND3, TEAD1, MET, ILF3, APRT, DAG1, NUCLEOLIN, NCEH1, MAVS, SCARB1, EPAS1, PFN1, TPI1, ABCF2, FRMD8, RPS20, HSP90AB1, ERGIC1, MDH2, NME2, ANKRD52,
UHMK1, DST, IDH3A, UGCG, ALCAM, HDAC1, AKAP12, CS, ADAM10, SOD2, RPL11, RPL13, ATP1B1, QSOX1, MCFD2, UNC13A, OXA1L, EEF1G, ATP2A2, DYNC1H1, PRKAR1A, MTRNR2L12, BCAP31, FABP5, ALDH9A1,
AGFG1, MTRNR2L8, CSRP1, NME1-NME2, YWHAQ, MYL6, AREG, RDX, RPL9, JAK1, BMF, NACA, PTPN14, AGRN, FAT1, YBX3, RPLP2, S100A11, BSG, NCS1, DBI, JAG1, FDXR, TUBB3, CFL1,
RPS15, RPS28, RPS19, CTSD, RPS10, TAOK1, RBMS2, RP11-371A22, PPT1, RPLP0, LGALS3, SF3B3, MMP7, NRP1, CTNNB1, MT-ND2, CLDN4, LBH, PTPRF, SHISA5, COL7A1, GDI2, LMNB2, RPS21, RPS16,
FAM120A, RPS27, LOXL2, SRF, MT-ND1, TAX1BP3, NME1, GRN, CCT8, SUPT16H, CALR, FKBP4, ZDHHC20, MFGE8, EIF3E, DOCK9, PCDH1, RPL7, GLO1, HSPE1, MT-ND4, CAPRIN2, PABPC1, FRMD4A, SVIL,
RPL28, SETD7, RPL6, FBL, GDF15, XPR1, BLTP2, PDPK1, DHX40, PEA15, TP53INP1, GTF3A, TNC, PANK3, KMT2D, YES1, RPS3A, GNB1, COL4A2, MT-CO3, PTBP3, IL32, MTATP6P1, RTF1, ITGB5,
GCNT3, CLSTN1, HSPA5, FNDC3A, STAU1, SPOCK1, SCD, USP15, ATP2C1, TPM4, BZW1, IVNS1ABP, PTP4A1, PSMB5, RPL41, MMP24, TPT1, RBPJ, MT-ATP6, ROBO1, ADGRG6, PDIA4, STMN3, B2M, BTG2,
PGK1, AHSA1, SURF4, ASH1L, IGFBP4, SLC30A1, RPL14, LRP1, RBM15B, NOMO2, FLRT2, MSMO1, SBNO1, SEMA3C, RPL37, RPS8, SERPINH1, ECE1, SEC61A1, DDIT4, RPL24, KRT80, DDX3X, PMEPA1, ARL4C,
FOSL2, LDHA, PHLDA1, TUBB, RPL23, ULK1, MPZL1, PLK2, SLC41A1, MPRIP, RPS9, DNM1, PFKM, YWHAG, COL5A1, DNMT1, TPM1, ACTN1, ITGAV, RPS12, NRP2, SLC25A6, PTGFRN, C12orf75, RPS13,
LGALS3BP, TRIB1, ACACA, SQLE, UBE2G2, CCDC9B, TUBA4A, MYC, KIRREL1, PAIP2, SLC29A1, AMPD2, MYH9, EGFR, STC1, LSM14A, CH507-42P11, CD24, CDH2, RPL30, ACLY, PRRC2C, POLR1A, PAPOLA, PSAP,
TOB1, LAMC2, DSP, DHCR7, CORO1C, SHISA9, QKI, CDC37, RPL38, RPL26, DDR1, RPL4, CDKN1A, ELF3, CAPNS1, RPL13A, RPL27, MMP14, RPS4X, PLOD3, NELFB, SERPINE1, HSPA1B, HAS3, TAOK2,
CADM1, COL18A1, RPLP1, CARD10, HSPH1, ITPR3, SP3, YWHAH, NF1, MTRNR2L1, ITGA2, HEG1, MT-CYB, COX4I1, PNP, MICAL3, TGM2, PLAU, FKBP1A, RPS11, ADIPOR1, RPL12, ABCC4, EEF1D, NSMF,
SSR2, DUSP4, MLF2, PRNP, PHLDA3, TSPAN14, RPL7A, CLDN2, WNK1, PDPR, RPL5, TLN1, PDLIM7, PRRC2B, MT-CO2, GDI1, RPL27A, RPL36, TGFBI, RPL17, PTPRS, PYGB, EEF1B2, RPL35, EIF6,
HYOU1, MDN1, ZYX, FAU, SIRPA, WDR43, ABCC1, MAMLD1, CHST11, CD59, EIF4EBP2, CASC3, RHOB, RPS6, EML4, DUSP5, ELOB, CAND1, TRIO, STEAP3, SRPK1, EIF3F, NDN

Down-regulated or lower (495):
ABLIM1, AC090094, ACAA2, ACTB, ACTG1, ACTN4, ACTR2, ACTR3, ADAM9, ADD1, AFDN, AGPAT3, AHCYL1, AHNAK, AJUBA, AK2, AKR1B10, ALDH1A3, ALDH3A2, ANKRD11, ANLN, ANO6, ANP32B, ANTXR2, ANXA1,
ANXA11, ANXA2, ANXA4, ANXA5, ANXA7, AP2B1, AP2M1, ARF4, ARHGAP11A, ARHGDIA, ARHGEF2, ARL6IP1, ARPC1A, ARPC3, ASNS, ASPH, ASPM, ATAD2, ATL3, ATP5F1C, AURKA, AXL, AZIN1, BAG6, BANF1,
BAZ2A, BIRC5, BPNT2, BRCA1, BUB1, BUB1B, CALB2, CALM1, CALM2, CALM3, CANX, CAPN2, CAPRIN1, CAST, CAV1, CAV2, CBX5, CCDC50, CCNB1, CCNB2, CCT3, CCT5, CCT6A, CD2AP, CDC20,
CDC25B, CDC27, CDCA8, CDK1, CDK5RAP2, CDK6, CENPF, CEP170, CEP55, CGNL1, CKAP5, CKS2, CLCN3, CLIC1, CLIP1, CLTC, CMPK1, CNDP2, CNOT1, COPB2, COTL1, COX7A2L, CPD, CRIM1, CSDE1,
CTBP1, CTNNA1, CTNNAL1, DARS2, DCAF7, DCTN5, DDAH1, DDX21, DEK, DHFR, DHX15, DIAPH1, DICER1, DNAAF5, DNAJA1, DNM1L, DPY19L1, DSG2, DTL, DYNC1I2, DYNC2I2, ECT2, EEF1A1, EEIG1, EFCAB14,
EFR3A, EFTUD2, EIF1AX, EIF2AK1, EIF2S2, EIF3C, EIF3CL, EIF4A1, EIF4G1, EIF4G2, EIF4H, EIF5, EIF5A, ENO1, ENSA, EPB41L2, EPHA2, EPRS1, EPS8, ERGIC2, ESPL1, ESYT2, EWSR1, EZR, FAM20B,
FANCI, FBXW5, FLNA, FLOT1, FNIP2, FOSL1, FOXM1, FRYL, FTH1, G3BP1, GALNT1, GALNT2, GAPDH, GAPVD1, GARS1, GCLC, GCN1, GFPT1, GHITM, GLYR1, GOLM1, GPAT4, GPD2, GRB2, GSPT1,
GSR, GSTO1, GTF2I, GTF2IP4, GXYLT1, H1-0, H2AZ1, H2AZ2, H3-3B, HDGF, HINT1, HJURP, HMGA1, HMGB1, HMGCS1, HMGN2, HMMR, HNRNPA2B1, HNRNPA3, HNRNPAB, HNRNPC, HNRNPF, HNRNPK, HNRNPM, HNRNPU,
HSPA8, HSPA9, IARS1, IARS2, ID2, ILF2, INF2, IRAK1, IREB2, ITGA3, ITGB1, ITGB4, ITPRID2, JPT1, JPT2, JUP, KCTD9, KDELR2, KIF21A, KIF23, KIF3B, KIF5B, KIFC1, KIFC3, KPNA2,
KRT18, KRT19, KRT8, KRT81, KTN1, LAD1, LAMC1, LASP1, LGR4, LIMK1, LMNA, LMNB1, LNPEP, LPCAT1, LRRC59, LRRFIP1, LTAP1, MAP3K9, MAP4K4, MAPK6, MARCKS, MARCKSL1, MARS1, MAT2A, MATR3,
MCCC2, MCL1, MCM3, MCM4, MCM6, MCM7, MDC1, METAP2, MGAT4B, MKI67, MLEC, MLPH, MORF4L1, MSANTD3, MTDH, MYBL2, MYL12B, MYOF, NAA50, NAP1L4, NARS1, NCAPD2, NCAPG, NCKAP1, NEK6,
NEMP1, NHERF1, NIBAN2, NIPA2, NLN, NMT1, NONO, NQO1, NRAS, NRIP1, NSD2, NT5E, NUCKS1, NUMA1, NUS1, NUSAP1, OTUD4, PABPN1, PAFAH1B1, PAICS, PAK2, PAM, PARP1, PCBP2, PDCD6IP,
PDIA6, PDS5A, PDZD8, PERP, PGRMC1, PHB1, PHC2, PHF19, PHKB, PIP4K2A, PIP5K1A, PKM, PKN1, PLEC, PLS3, POLDIP2, PON2, PPIA, PPL, PPP2CA, PPP2R1A, PPP4R1, PRDX1, PRKAR2A, PRKCA,
PRKDC, PRPF40A, PRR11, PRSS23, PSIP1, PSMA1, PSMA4, PSMA7, PSMB2, PSMB7, PSMC1, PSMC2, PSMC5, PSMD1, PSMD11, PSMD14, PSMD2, PSMD3, PSMD4, PSMD7, PSME3IP1, PTBP1, PTGES3, PTK2, PTMA,
PTTG1IP, RAB10, RAB31, RAB8A, RAC1, RACGAP1, RAD21, RAN, RANGAP1, RAP1GAP, RBM47, RBMS1, RFWD3, RHOA, RNF10, ROCK2, RP11-159J3, RPL21, RPL7L1, RPN2, RPS23, RPS6KA3, RRBP1, RRM1, RRM2,
RSL1D1, RTN3, RTN4, S100A10, S100A16, SAE1, SCARB2, SCCPDH, SDCBP, SEL1L, SERBP1, SET, SF3B1, SF3B2, SFXN1, SH3KBP1, SHCBP1, SHTN1, SKP1, SLC20A1, SLC38A1, SLC71A2, SLK, SMARCD1, SMARCE1,
SMC1A, SMC2, SMC3, SMC4, SNRNP200, SNRPB, SNTB1, SNX5, SPATS2L, SPDL1, SPINT2, SPTAN1, SPTBN1, SQSTM1, SRSF1, SRSF3, SRSF6, ST13, STK24, STMN1, SUMO2, SVIP, TACC1, TACC3, TAGLN2,
TCAF1, TES, TESC, TFDP1, TGFBR2, TINAGL1, TJP1, TJP2, TK1, TKT, TM4SF1, TMBIM6, TMCO1, TMED10, TMOD3, TMPO, TMSB10, TMSB4X, TNFAIP2, TNKS2, TNS2, TNS3, TOP1, TOP2A, TPM3,
TPR, TPX2, TRIM16L, TRIOBP, TRIP12, TRNP1, TUBA1B, TUBA1C, TUBB4B, TWF1, TYMS, U2SURP, UACA, UBASH3B, UBB, UBC, UBE2V2, UBN1, UBR7, UGDH, UPP1, VAMP7, VAPA, VAPB, VASP,
VAT1, VCL, VCP, VDAC1, VDAC3, VPS35, VPS36, VTI1B, WASHC4, XPO1, XRCC5, XRCC6, YAP1, YARS1, YWHAB, YWHAE, YWHAZ, ZMYM4, ZNF664, ZWINT
